Set: TPR
Species: Homo sapiens
Database: Harmonizome dataset CM4AI KOLF21J CRISPRi Gene Perturbation Atlas
Description: translocated promoter region, nuclear basket protein. This gene encodes a large coiled-coil protein that forms intranuclear filaments attached to the inner surface of nuclear pore complexes (NPCs). The protein directly interacts with several components of the NPC. It is required for the nuclear export of mRNAs and some proteins. Oncogenic fusions of the 5' end of this gene with several different kinase genes occur in some neoplasias. [provided by RefSeq, Jul 2008] (NCBI Entrez Gene Database, 7175)
Set type: gene perturbation
Association: gene-gene perturbation associations by differential expression of gene A following perturbation of gene B
Measurement: gene expression by RNA-seq

Increased expression (273):
ZNF492, UCP1, HBA1, KCNJ9, DSG4, PAX9, SLC22A13, C6orf58, DMRTC1B, TNFSF10, KCNMB1, GPR20, AADACL3, LMO2, CDKN2B, GPR52, SERPINA10, HEATR9, BTN1A1, ZEB2, ADRB2, DCAF4L1, DGAT2L6, UNC13C, TBX18,
SKOR2, TAL1, MYOM3, ADGB, TECTA, FGF9, IL23A, ANXA2R, R3HDML, DCST1, OTX1, TRIM71, C5orf46, GGN, IFITM10, OR6J1, NMUR2, MYL7, ADAMTSL2, PTGER4, DEFB124, TMEM217, OR6A2, CRIP2, DLX4,
SPINK13, ACOT12, LGALS4, CHRNB2, TAS2R46, ACKR5, EIF2S3B, GIPC3, ALDOB, GBP6, YIPF7, ST6GALNAC2, TCERG1L, SLC2A2, SLC2A7, WNT16, RAB36, RUSF1, EPOP, NSG2, TEX53, SPEGNB, STRIT1, LIPT2-AS1, REELD1,
CIMAP1B, C1orf202, SPAAR, H3-7, GARIN5B, RTL5, LRRN4CL, DYNAP, LTA, IZUMO1, SLC22A11, P2RY2, P2RY8, TAS2R5, NTRK2, GJA9, GPR75, TMPRSS11D, HRH4, SLC5A9, PCDHA3, OASL, IFIT2, ACE2, WNT9B,
NPIPB8, SBSN, GSC, IFNL1, GZMM, IDO2, TNFRSF19, CCDC13, CCDC17, SLC5A7, APOH, PKDREJ, BAIAP2L2, CPA2, ZKSCAN3, CD244, CAGE1, HCLS1, OR52K1, KLK11, TEX11, CSAG3, ANKRD33, SUN3, FCN3,
TPSB2, HAVCR1, CST4, PCDHGB2, NPPA, G0S2, ACOX2, ITGBL1, NCR3LG1, PALMD, CCDC154, FNDC9, EBLN1, AQP3, CXCR4, NUTM2A, FSHR, TTC24, SMPD3, ZNF835, DEFB134, OR56B1, MAPK8IP2, GRAPL, ECD,
ATP6V0D2, TEX35, GOLGA8T, PDK4, EIF4E1B, ETV3L, LAMB4, ADCY4, EPX, SVOP, C8G, SCN3A, OCM, AMER2, DLX3, IZUMO1R, UBXN10, CD247, SLITRK1, CDH26, BHMT, CFI, FBXO32, ABAT, JARID2,
VIL1, ZBTB47, TINCR, LAG3, GPRIN1, SMIM17, MAP1B, IDI1, RASAL2, DENND1A, RLF, GLUD1, ARHGEF15, FRAT2, ITPRID1, EPB41L5, LMBR1L, HNRNPA1L2, C5, PDZK1, BCL2L1, ARIH2, HACD1, RASGEF1B, MT1G,
COPS8, NEK9, KDM5B, TTC27, ATP1B2, SCAMP5, FAM20A, IDNK, PRPF38B, ATP10D, SNX5, DOCK6, CCDC78, CXCL2, TMEM139, ADPRHL1, ERAP1, GPS1, SNCAIP, CCDC8, RAD51AP1, USP51, APOBEC3G, ZNF490, IREB2,
IMP4, SLC22A3, DDX39B, MSH2, EFR3A, CLU, CORO2A, GAL, COPA, HAUS6, SLITRK4, KCNB1, VPS37D, DAPK1, NAP1L1, CEP76, SPATS2L, RTN4IP1, SLC39A10, SOCS1, CLCN3, ZNF519, GLMP, PPP1R10, PAPPA,
ZNF281, CCNJ, PLCB4, CHKA, COMMD1, STT3A, GMDS, SASH1, KIF26A, RAB11FIP4, MMP24, RBM45, SARNP, CD163L1, ACBD7, APOBEC3F, SLC16A7, TSPAN4, CAMKMT, FDX1, TRIM24, TIFA, COIL

Decreased expression (160):
B3GALT4, TCF3, AGER, SH2D2A, HNRNPA0, EIF4E3, TWIST2, DCDC1, RNF8, DNAJB7, TPI1, LHX1, GRHL3, CYB561A3, ERAS, ALDH1A1, FPR2, ZNF404, STAB1, GPRC5D, GABRA2, ARSI, KCNH1, HGF, LYST,
DKK2, KRT17, DCAF12L2, TMEM179, RGS22, NHLH1, PCDHGB7, YY2, CPLX1, FCGBP, TM4SF19, LGALS9, PACRG, H4C13, SYT5, IKZF3, ETV7, ERN2, TUBA4B, SPATA45, COX8C, ZBTB20, BCO2, HSPB1, RPL41,
H1-10, CARMIL2, DCBLD1, SYNDIG1, ST3GAL3, YWHAE, MARCKSL1, CEP126, GADD45A, GRIA4, PIK3CD, N4BP1, PLCL1, TRMO, ITGB4, RBM11, SPDL1, POLR2L, BOP1, MELTF, DERA, PSMD3, TRAM2, APBA1, SLC25A51,
NTAN1, SAXO4, TNFRSF11B, HCN3, POPDC3, RWDD2B, ST6GALNAC5, CFAP43, H4C9, MEAK7, SMCO4, CRCP, STK25, RPS23, AGPAT4, KCP, PCDHGA8, H2AZ1, PCDHGA6, FYN, PPP1R18, NOTCH2NLA, CSMD1, FADD, SACK1E,
ZNF85, IMPDH2, ABCD4, SLC44A1, IL4R, UBR4, AHI1, ST7, GRM7, ATP5ME, AIFM2, H2AC4, COL8A1, CDC27, ANKRD17, CBX3, FBXL5, EFNA3, GSTZ1, ELAC2, AKAP17A, RABGAP1, GPAA1, NME4, AGO1,
RPL39, TEX264, OSGEPL1, HPS3, H2AJ, LAP3, GTF3C5, TPR, BAK1, LMF1, MYO18B, RPP25L, FOSL2, COMMD3, RPA4, SLC45A1, RNFT1, MACROH2A1, NSF, ATP5MC2, RRAGD, NPIPB5, GRAMD2A, HIP1, SLC25A22,
EFHC1, PBX2, FAM8A1, FUT4, UNC5D, POLM, ZNF333, SNRNP48, CUTA, ANAPC4
